Gene set: USP53
Species: Homo sapiens
Database: Harmonizome dataset CM4AI KOLF21J CRISPRi Gene Perturbation Atlas
Description: ubiquitin specific peptidase 53.  (NCBI Entrez Gene Database, 54532)
Set type: gene perturbation
Association: gene-gene perturbation associations by differential expression of gene A following perturbation of gene B
Measurement: gene expression by RNA-seq

Increased expression (276):
IGFL4, TUBB1, TAS2R1, SP7, TRIM77, POSTN, DRP2, TTLL9, DLX4, LRRC61, NCCRP1, SLC37A2, EFNA1, MEI1, SLC16A8, EGFL6, PLIN1, MAGEA4, MUC6, PON1, PDYN, PCDHB9, OR2B6, OR10A4, TMEM171,
ARHGAP30, CORO6, MPL, NLRP8, ZNF396, POLM, TMEM88, STOML3, TAS2R41, FRMPD2, GABRG1, ADRA1D, TMPRSS12, PSMA8, GPD1, CD226, LKAAEAR1, BMP5, LGALS2, REM2, MYL3, NMUR1, ABCA6, SLC22A9, SPAG6,
DDX53, CYP17A1, NFE2, FOXP3, CHRNG, H2BK1, MUSTN1, IFIT1B, PROZ, XKRX, GPR37L1, ZNF705A, PARVG, PRDM6, MTMR11, S100G, C1QL3, FMO2, SPEM1, VN1R1, CCDC194, SHISAL2A, CFAP73, TEX13C, TEX46,
JHY, ITPRID1, SPACDR, PLPPR4, PNMA8B, RIPK4, SLC9A3, HSPB6, FPR1, OVGP1, NTRK1, PIGZ, SLC6A19, ABCC2, CFAP74, LURAP1L, ZACN, FGF22, SLC6A3, GRXCR1, ELAVL4, EFHB, GOLGA7B, CYP3A4, DAO,
CLDN2, CCDC13, GGT5, PRB3, OAS2, RAB44, ACTL10, SLC4A11, CDH6, TPSB2, GABRB1, CHKB, RNF125, LRRK2, FBXO47, DYDC1, FAM135B, VSTM1, ITGB3, DLK2, TPPP2, SCNN1B, DNAH12, IP6K3, SLC22A31,
PLCD4, FAT2, SLC22A24, C18orf63, SLC47A2, WFDC8, TCIRG1, TIGD3, SLC11A1, CD52, MAMLD1, CXCR5, POU2AF1, SHISA8, BTNL3, IL11, GSTT2B, SV2C, CTAGE15, IL19, EXTL1, CDH22, KLHL6, CCNI2, ECM1,
DAND5, SMPD1, PPEF2, POTEI, ZNF534, CYP2C19, TEX29, SLC17A6, MB, LRRC24, RERGL, NOS3, FOXS1, TMEM86B, NLRP14, LRRN4, TRIM29, WNT10B, TRIM7, MYLK2, APOH, NYX, LRRC32, LGALS12, COL11A2,
EFCAB12, RASA4, MEPE, PLA2G2C, RUFY4, KIF4B, ZNF679, PDCD1, OR2H2, SLC26A3, VSIG1, PSPN, EYA4, SOX15, EIF4EBP1, TPM2, MUS81, HTRA2, DNAJC8, KLRB1, CEP72, CALM2, SRSF10, ARHGAP21, ANKRD23,
METTL6, TTLL3, ITGB5, SPECC1L, PAK1IP1, CD63, PEMT, CPOX, KCNJ12, NXT2, PDHX, ARHGAP40, DCAF5, SFTPB, TNS1, C16orf54, NT5E, IKZF4, M1AP, PLK2, RPL7, SPDYE21, ITPKB, POU5F1, PILRB,
NCAPD3, TSR1, ADAMTS19, KIF3A, TRA2A, RAB40A, MDFIC, CLSTN3, PLCB2, PSME1, BST2, RANBP1, RGS20, RRM1, MISO1, GPR146, TMEM221, TTC29, CD164L2, DCLK3, BAAT, ORC3, HSF1, VPS35, GFUS,
PTPN12, TDRD7, SPPL3, PCLAF, LIG1, SUB1, FIP1L1, SLC2A13, CPT1A, MIPOL1, LCA5, CCDC74B, TRIP6, DPY19L2, SDCCAG8, ZNF362, SLC35A4, UBXN4, ZNF2, APMAP, SELENOW, DNAJC21, TASP1, HNRNPU, STK35,
CHCHD10

Decreased expression (156):
SLCO1B1, KCNMB1, PPP1R3E, MEDAG, ACAN, AGBL1, ANKRD7, COL5A3, SPDYE18, ZNF823, CCDC163, HSF5, GABRE, TEKTIP1, CACNA1I, CFAP77, DNAH1, GRIN2C, SLC9A2, ID2, STARD8, STARD6, THRSP, SNAI2, PLEKHA1,
HAL, SHROOM1, SMLR1, PCDHA4, TLR2, FLNC, C22orf15, EBF2, MROH9, CFAP157, ADAMTS9, SCUBE2, AMH, GLRB, EBI3, RASGRP4, SCN2A, SNAP91, LOC107985101, DEUP1, RNFT1, GABRB2, SV2B, RSPH10B2, CYP46A1,
LRATD1, MAST2, DCK, STX2, MXRA8, SPARCL1, DYDC2, PPP1R37, BEST4, CFAP70, CST6, MINDY1, EHBP1L1, PYGM, HPD, GPR18, PDP1, NOS1, LMO3, ASPM, KCNMB4, EBLN2, TMEM81, COL9A1, MCM4,
MTX1, CFAP210, NDUFAF2, ADCK1, PCGF5, LIPE, NUP160, SGPP1, USP27X, RBP7, SFMBT1, RAB7A, SMG7, PPWD1, SYNJ1, GALNTL6, FUT4, DAAM2, PLEKHD1, TMEM65, TRAPPC9, C19orf47, PLA2G15, COL28A1, DRC3,
PRLR, CPXM1, IFT43, ZC3H12A, OTOGL, DUSP16, PNPLA6, DNASE2, IFNAR1, TUBB4A, AQR, ANG, NRG2, ZNF799, CEP19, PRPF39, SLC5A8, TMEM267, CREB3, ZNF717, SLC25A46, KCTD2, FN3K, KLHL18, MLLT11,
MPP7, CAB39, CCNG1, PIK3R5, IGF2BP2, ASB7, CGREF1, ECSIT, VANGL2, ELOVL4, DCAF7, CBX7, SOCS7, MYC, MED12, MTFR1L, HACL1, SELENOK, TCN2, C9orf85, ABRAXAS1, ZNF627, JAM3, DHPS, RMI1,
CYTIP, TMEM126A, MAPK12, SLC25A42, NEK1, UTP6
